# BRD-K66216147

Organism: Homo sapiens
Source: Harmonizome dataset LINCS L1000 CMAP Chemical Perturbation Consensus Signatures
Set type: small molecule perturbation
Association: gene-small molecule associations by differential expression of gene following small molecule perturbation
Measurement: gene expression by L1000 assay

Increased expression (211):
STK39, RBM28, CNOT2, KPNA6, EIF2B3, EMC1, FGF2, STAT6, GOT2, CERK, RAB36, DEFB4A, IL1B, OGFOD1, RIT2, NAA40, KIAA0319L, SNU13, NDRG3, GABRG2, PIGV, URB1, KLRG1, LITAF, MPP3,
CDCP1, CRTAM, ETV1, ECI2, IL27RA, GLCE, VPS50, TRPM3, FAM50B, PIK3IP1, AIRIM, XPNPEP3, NPRL3, MTCL1, RTCB, NDUFS2, IGFBP6, ZC3H12A, FYB1, SFI1, STK32B, CBY1, TTC19, CHRDL1, CISD1,
SF3A3, GMPS, ZKSCAN3, PRAME, THPO, SLC25A11, TRIT1, ASB8, NTS, FAM234B, SLC24A1, CD96, COPZ1, PKDREJ, GLB1L, FKBP9, IFT27, RAB6B, SELPLG, TOE1, COA3, FZD2, MRGBP, ZNF154, DSN1,
KRT33B, BDNF, NFS1, CSAD, ZNF500, APP, ATXN2, NKIRAS2, DCHS2, EIF2D, DVL2, XYLT2, CTSW, STAMBP, ZNF652, RTL8C, PDSS2, WSCD2, ECHDC2, BRD3OS, PRR5, CYP2B6, DYNC1I1, OR2F1, SPOP,
CDC7, GGT1, CHKB, GTPBP2, NCBP3, SEZ6L, SPIN2A, XRCC2, HAVCR1, GSAP, KIF18B, TNMD, PSMC5, SDR39U1, UBE2L3, NPTX1, RTL8A, BEX3, MLX, JADE1, DNMBP, FAM114A1, DXO, GTPBP1, PTPN4,
BCL3, TMEM184B, ICAM1, MTNR1B, GRM8, NOL10, PDK2, EFHD2, CD3E, CCNJL, RHOF, IGF2BP3, NDN, HOMER2, STX2, TPBG, MRPL49, NVL, UQCR10, SPG7, SIX2, CEP112, FOXF1, TRMT2B, ZBTB20,
GZMA, MYO1F, TRIM44, KYAT1, IL7R, ANK2, ADGRE2, NACA4P, TMEM268, NOP14, RNF125, ADAM22, CBLIF, SHOX2, NOP2, EZH1, CSNK2B, ZMYND8, VPS11, CXXC4, PIGL, ZKSCAN8, ZMYM4, GSTK1, CDH7,
EEF2KMT, ELOVL6, TBC1D30, ATPAF2, CXCR3, IFT38, BAZ1B, DDX47, PIMREG, SSX1, SSX2IP, CD63, PROM1, RPH3AL, HFE, H2AC8, TMEM63A, IL12RB2, CKAP4, KRT18, BTN3A3, PIK3CD, CBX7, CAMTA2, SRGAP3,
HAUS5, STX8, TCN2, METTL1, PPP1R11, ZIC4, DDX23, WASHC3, SRRM1, TPCN1, IGF2BP2

Decreased expression (203):
RAB2A, SAMD9, B3GNT2, METRN, MTDH, CRLF1, CTSD, PABPC3, PTTG1IP, AZIN1, ESRRA, NIPBL, TOP6BL, CD70, PDGFB, ZNF350, CORT, PEX16, SF3B4, AKAP11, NSMF, TMED9, CCDC6, ATP6V1H, ELF1,
CDK2, ITGB6, SH3BP5, ZC3H13, CDK5R2, LOXL1, DAPK1, PLCB1, CCL1, IL4R, TMOD3, MED4, RPS2, CACNG3, S1PR1, UBE2A, DUSP11, TCEA1, MNMIP1, PIN1P1, DYRK1B, TJP2, DLST, MBD2, TMED10,
TMEM47, EPHB6, MCM4, BAX, CDC50A, ZDHHC13, RALA, SLC9D1, PLPPR3, RASSF7, RB1CC1, MGAT1, HSP90AA1, ZNF443, ACTR2, ZFYVE21, YTHDF3, GORASP2, SIPA1L1, TUT1, GMDS, HACD2, SQLE, RCC1, SWAP70,
MAG, SOX4, TRAM1, PPP1CA, BARX2, HRAS, ANP32E, CDKN2D, CEBPA, ZNF195, STX11, PER3, ETFA, CCNG2, ETNPPL, DLGAP2, ZFTRAF1, UBE2S, USP1, TTYH1, KLK10, CCP110, GTF3C5, CRYBG2, GPC1,
EHF, MEX3D, FGFR2, TMPRSS4, STK38L, GLUD2, NEDD9, ONECUT1, HNRNPF, RNF139, CALCRL, SLC35C1, EED, NRGN, DUSP9, SYPL1, PDYN, COMP, MFN1, BNIP2, E2F5, ETS2, TOLLIP, APH1A, PKIA,
TACR3, COPS8, SCN3B, RNF6, PPP1R13L, DOCK4, KCNG2, MFAP5, TMBIM1, CBX2, SLC1A3, FOXN3, NTSR2, HIVEP2, S100A14, ARL8B, ZNF768, COL11A1, BET1L, FMR1, TGM5, ZXDB, EMD, DMD, ASF1A,
CCDC85B, TMEM259, RBM7, LRRC8E, GNAI3, IRF5, SST, PPP6R1, TLK1, INHBA, PTCRA, MEX3C, PCDH1, SMAD4, ISOC2, GSTM1, OSTF1, IFI30, TLX2, YKT6, NR2E1, SPAG8, LIG4, CEPT1, MAS1,
SPP1, SHANK2, CDC37, EHD4, MMD, G3BP1, GRK2, IGF2-AS, CD82, MAFK, SLC25A46, ERG28, SYMPK, SLC37A1, STAT1, RNF31, SC5D, RAB1A, AGPS, ACTN1, CYTH3, RGCC, SPAG1, SLC31A2, CDC37L1,
CAMK2A, MED6, HSD17B12
